Gene set: BRD-K70543679
Species: Homo sapiens
Database: Harmonizome dataset LINCS L1000 CMAP Chemical Perturbation Consensus Signatures
Set type: small molecule perturbation
Association: gene-small molecule associations by differential expression of gene following small molecule perturbation
Measurement: gene expression by L1000 assay

Increased expression (51):
- LYN (LYN proto-oncogene, Src family tyrosine kinase)
- BTK (Bruton tyrosine kinase)
- MAP4K4 (mitogen-activated protein kinase kinase kinase kinase 4)
- GLUD1 (glutamate dehydrogenase 1)
- ROR1 (ROR family WNT receptor 1)
- TPSAB1 (tryptase alpha/beta 1)
- IGLL1 (immunoglobulin lambda like polypeptide 1)
- ZNF185 (zinc finger protein 185 with LIM domain)
- NRG2 (neuregulin 2)
- MAMLD1 (mastermind like domain containing 1)
- HECW1 (HECT, C2 and WW domain containing E3 ubiquitin protein ligase 1)
- CHMP4A (charged multivesicular body protein 4A)
- BBOX1 (gamma-butyrobetaine hydroxylase 1)
- GATM (glycine amidinotransferase)
- SIRT7 (sirtuin 7)
- SLC47A1 (solute carrier family 47 member 1)
- SPIB (Spi-B transcription factor)
- ID4 (inhibitor of DNA binding 4)
- MRPS2 (mitochondrial ribosomal protein S2)
- DEFB1 (defensin beta 1)
- SUPV3L1 (Suv3 like RNA helicase)
- HNRNPH2 (heterogeneous nuclear ribonucleoprotein H2)
- DHTKD1 (dehydrogenase E1 and transketolase domain containing 1)
- DIP2C (DIP2 acetate--CoA ligase C (putative))
- SUSD4 (sushi domain containing 4)
- COQ4 (coenzyme Q4)
- PFKL (phosphofructokinase, liver type)
- CTSA (cathepsin A)
- FCGR3B (Fc gamma receptor IIIb)
- SHTN1 (shootin 1)
- KLF12 (KLF transcription factor 12)
- TMLHE (trimethyllysine hydroxylase, epsilon)
- PBLD (phenazine biosynthesis like protein domain containing)
- UBE2J1 (ubiquitin conjugating enzyme E2 J1)
- GGCX (gamma-glutamyl carboxylase)
- LGR4 (leucine rich repeat containing G protein-coupled receptor 4)
- KCNMB1 (potassium calcium-activated channel subfamily M regulatory beta subunit 1)
- KLK11 (kallikrein related peptidase 11)
- TRPV1 (transient receptor potential cation channel subfamily V member 1)
- FAM149A (family with sequence similarity 149 member A)
- MICA (MHC class I polypeptide-related sequence A)
- NCAN (neurocan)
- DIAPH2 (diaphanous related formin 2)
- SLC6A12 (solute carrier family 6 member 12)
- MARCKSL1 (MARCKS like 1)
- RASAL2 (RAS protein activator like 2)
- RAB6B (RAB6B, member RAS oncogene family)
- FAM171A1 (family with sequence similarity 171 member A1)
- REPIN1 (replication initiator 1)
- DDAH1 (dimethylarginine dimethylaminohydrolase 1)
- ASTN2 (astrotactin 2)

Decreased expression (91):
SLC35B1, TIMM9, ENOSF1, ATXN8OS, DRD2, CCNB1, KIF25, PLCB3, WNT7A, S100A3, TRIM15, CHGB, IARS2, PDCD1, ACSF2, MFAP5, SLC35G2, CLDN15, DSE, FAM182A, FAR2, FBN1, MAGEC2, DRICH1, PHB1,
HSPA8, EBI3, LIM2, GUCA1B, HBE1, ALPI, PCNA, APOA4, ELOVL6, CCDC86, BATF3, HNF1A, GPR15, AKAP13, KRTAP5-8, CCNP, IL13, IPO8, IL2RA, RHOC, MYH10, MBTPS2, HEATR1, LHX6, TCAF1,
FAM30A, SSTR3, DUSP13B, TCAP, MOGAT2, RRM1, EXOC6B, FKBP9, SLC6A4, SNRPD2, GNB3, SOX5, ACOT9, CDX1, OR1E1, PTGDR2, TNFSF4, PSD4, ADPRM, EPS8L3, HEXB, TNNC1, MCM6, DKK3, CHST5,
CDC42, CDC42SE1, IL9R, IL10, STK11, LMO3, SLC9A5, CDC20, EDEM1, NUCKS1, PFKFB4, HOXB6, CAMK1G, HKDC1, HSD17B10, TEX10
